Gene set: hydroxyachillin-4797
Species: Homo sapiens
Database: Harmonizome dataset CMAP Signatures of Differentially Expressed Genes for Small Molecules
Set type: small molecule perturbation
Association: gene-small molecule associations by differential expression of gene following small molecule perturbation
Measurement: gene expression by microarray

Increased expression (97):
- WDTC1 (WD and tetratricopeptide repeats 1)
- SOX15 (SRY-box transcription factor 15)
- WWOX (WW domain containing oxidoreductase)
- HCG4 (HLA complex group 4)
- LRRN3 (leucine rich repeat neuronal 3)
- CCDC71 (coiled-coil domain containing 71)
- ZNF589 (zinc finger protein 589)
- PLCE1 (phospholipase C epsilon 1)
- GLDC (glycine decarboxylase)
- CHAT (choline O-acetyltransferase)
- OLFML2A (olfactomedin like 2A)
- SNTB1 (syntrophin beta 1)
- ARHGEF2 (Rho/Rac guanine nucleotide exchange factor 2)
- SERHL2 (serine hydrolase like 2)
- NPTX1 (neuronal pentraxin 1)
- COL9A3 (collagen type IX alpha 3 chain)
- EPOR (erythropoietin receptor)
- COX6A2 (cytochrome c oxidase subunit 6A2)
- SFTPB (surfactant protein B)
- ZNF10 (zinc finger protein 10)
- CDK10 (cyclin dependent kinase 10)
- CLDN17 (claudin 17)
- PITX1 (paired like homeodomain 1)
- SPRR2B (small proline rich protein 2B)
- PTGDS (prostaglandin D2 synthase)
- MBD2 (methyl-CpG binding domain protein 2)
- TCF3 (transcription factor 3)
- CXCR2 (C-X-C motif chemokine receptor 2)
- CIDEB (cell death inducing DFFA like effector b)
- TNFRSF13B (TNF receptor superfamily member 13B)
- SHOX2 (SHOX homeobox 2)
- HPGD (15-hydroxyprostaglandin dehydrogenase)
- ARHGEF17 (Rho guanine nucleotide exchange factor 17)
- POFUT1 (protein O-fucosyltransferase 1)
- TIMM8A (translocase of inner mitochondrial membrane 8A)
- RAI2 (retinoic acid induced 2)
- HOXA4 (homeobox A4)
- RS1 (retinoschisin 1)
- ABHD17B (abhydrolase domain containing 17B, depalmitoylase)
- MMP25 (matrix metallopeptidase 25)
- STX7 (syntaxin 7)
- TTLL7 (tubulin tyrosine ligase like 7)
- PIDD1 (p53-induced death domain protein 1)
- DGCR8 (DGCR8 microprocessor complex subunit)
- ACSBG2 (acyl-CoA synthetase bubblegum family member 2)
- GPR143 (G protein-coupled receptor 143)
- CALD1 (caldesmon 1)
- NR3C1 (nuclear receptor subfamily 3 group C member 1)
- CHRNA4 (cholinergic receptor nicotinic alpha 4 subunit)
- LINC03124 (long independently transcribed non-coding RNA 3124)
- BRINP2 (BMP/retinoic acid inducible neural specific 2)
- GGA2 (golgi associated, gamma adaptin ear containing, ARF binding protein 2)
- ACTL8 (actin like 8)
- HCFC1 (host cell factor C1)
- MCOLN3 (mucolipin TRP cation channel 3)
- MYL4 (myosin light chain 4)
- MCM3AP (minichromosome maintenance complex component 3 associated protein)
- XAF1 (XIAP associated factor 1)
- ERN1 (endoplasmic reticulum to nucleus signaling 1)
- INPP5B (inositol polyphosphate-5-phosphatase B)
- S100A8 (S100 calcium binding protein A8)
- PALM (paralemmin)
- NOL10 (nucleolar protein 10)
- VAV2 (vav guanine nucleotide exchange factor 2)
- FOSL2 (FOS like 2, AP-1 transcription factor subunit)
- TFAP2C (transcription factor AP-2 gamma)
- NDOR1 (NADPH dependent diflavin oxidoreductase 1)
- RUNX1 (RUNX family transcription factor 1)
- SIGLEC8 (sialic acid binding Ig like lectin 8)
- PMCHL1 (pro-melanin concentrating hormone like 1 (pseudogene))
- SYK (spleen associated tyrosine kinase)
- PLEKHB1 (pleckstrin homology domain containing B1)
- ICOSLG (inducible T cell costimulator ligand)
- LY6G6C (lymphocyte antigen 6 family member G6C)
- UTP25 (UTP25 small subunit processome component)
- PLAC4 (placenta associated 4)
- TRAF3IP3 (TRAF3 interacting protein 3)
- CRYBG2 (crystallin beta-gamma domain containing 2)
- DTNA (dystrobrevin alpha)
- OGFR (opioid growth factor receptor)
- MAN1C1 (mannosidase alpha class 1C member 1)
- COMMD4 (COMM domain containing 4)
- RAB2A (RAB2A, member RAS oncogene family)
- THBS3 (thrombospondin 3)
- GSN (gelsolin)
- CFP (complement factor properdin)
- TMEM63A (transmembrane protein 63A)
- CADM3 (cell adhesion molecule 3)
- PLEKHH3 (pleckstrin homology, MyTH4 and FERM domain containing H3)
- ZER1 (zyg-11 related cell cycle regulator)
- CNKSR2 (connector enhancer of kinase suppressor of Ras 2)
- ITIH2 (inter-alpha-trypsin inhibitor heavy chain 2)
- CCDC198 (coiled-coil domain containing 198)
- BGN (biglycan)
- CHST5 (carbohydrate sulfotransferase 5)
- SDHB (succinate dehydrogenase complex iron sulfur subunit B)
- PCK1 (phosphoenolpyruvate carboxykinase 1)

Decreased expression (99):
- ADCY6 (adenylate cyclase 6)
- ALPK1 (alpha kinase 1)
- ANKEF1 (ankyrin repeat and EF-hand domain containing 1)
- ANXA1 (annexin A1)
- ASH1L (ASH1 like histone lysine methyltransferase)
- ASPHD1 (aspartate beta-hydroxylase domain containing 1)
- AUTS2 (activator of transcription and developmental regulator AUTS2)
- B3GALT4 (beta-1,3-galactosyltransferase 4)
- B4GALT2 (beta-1,4-galactosyltransferase 2)
- B9D2 (B9 domain containing 2)
- BCOR (BCL6 corepressor)
- BMAL2 (basic helix-loop-helix ARNT like 2)
- CAMKMT (calmodulin-lysine N-methyltransferase)
- CCNO (cyclin O)
- CEP70 (centrosomal protein 70)
- CHMP7 (charged multivesicular body protein 7)
- CHST11 (carbohydrate sulfotransferase 11)
- CNGB3 (cyclic nucleotide gated channel subunit beta 3)
- CYP1A1 (cytochrome P450 family 1 subfamily A member 1)
- DHX35 (DEAH-box helicase 35)
- DIP2A (DIP2 acetate--CoA ligase A)
- DUSP2 (dual specificity phosphatase 2)
- DZANK1 (double zinc ribbon and ankyrin repeat domains 1)
- EDEM1 (ER degradation enhancing alpha-mannosidase like protein 1)
- EPB41L5 (erythrocyte membrane protein band 4.1 like 5)
- ERN2 (endoplasmic reticulum to nucleus signaling 2)
- FAM120C (family with sequence similarity 120 member C)
- FGD6 (FYVE, RhoGEF and PH domain containing 6)
- FKBP1B (FKBP prolyl isomerase 1B)
- FURIN (furin, paired basic amino acid cleaving enzyme)
- FZD3 (frizzled class receptor 3)
- GINS4 (GINS complex subunit 4)
- GJA1 (gap junction protein alpha 1)
- GPR87 (G protein-coupled receptor 87)
- GTF3C5 (general transcription factor IIIC subunit 5)
- H2AC16 (H2A clustered histone 16)
- IFI6 (interferon alpha inducible protein 6)
- IFIT1 (interferon induced protein with tetratricopeptide repeats 1)
- IQSEC2 (IQ motif and Sec7 domain ArfGEF 2)
- IREB2 (iron responsive element binding protein 2)
- ITGA5 (integrin subunit alpha 5)
- KCTD17 (potassium channel tetramerization domain containing 17)
- LCP1 (lymphocyte cytosolic protein 1)
- LHX1 (LIM homeobox 1)
- LINS1 (lines homolog 1)
- LMCD1 (LIM and cysteine rich domains 1)
- LRCH1 (leucine rich repeats and calponin homology domain containing 1)
- LRRC8E (leucine rich repeat containing 8 VRAC subunit E)
- MAB21L4 (mab-21 like 4)
- MAN2C1 (mannosidase alpha class 2C member 1)
- MANBA (mannosidase beta)
- MANEA (mannosidase endo-alpha)
- MC1R (melanocortin 1 receptor)
- MRPS18C (mitochondrial ribosomal protein S18C)
- NCAM2 (neural cell adhesion molecule 2)
- NUP42 (nucleoporin 42)
- OPA3 (outer mitochondrial membrane lipid metabolism regulator OPA3)
- OR2F1 (olfactory receptor family 2 subfamily F member 1)
- PARD6A (par-6 family cell polarity regulator alpha)
- PARP12 (poly(ADP-ribose) polymerase family member 12)
- PCDHB3 (protocadherin beta 3)
- PELI1 (pellino E3 ubiquitin protein ligase 1)
- PHC1 (polyhomeotic homolog 1)
- PIK3R2 (phosphoinositide-3-kinase regulatory subunit 2)
- PLD2 (phospholipase D2)
- PLEKHM2 (pleckstrin homology and RUN domain containing M2)
- POLH (DNA polymerase eta)
- PTDSS2 (phosphatidylserine synthase 2)
- RGS17 (regulator of G protein signaling 17)
- RHBDF2 (rhomboid 5 homolog 2)
- SAMD9 (sterile alpha motif domain containing 9)
- SAYSD1 (SAYSVFN motif domain containing 1)
- SCAI (suppressor of cancer cell invasion)
- SDC3 (syndecan 3)
- SERPINE2 (serpin family E member 2)
- SLC12A9 (solute carrier family 12 member 9)
- SLC9A8 (solute carrier family 9 member A8)
- SNX16 (sorting nexin 16)
- SPINK5 (serine peptidase inhibitor Kazal type 5)
- STAG3L4 (STAG3 cohesin complex component like 4 (pseudogene))
- STARD5 (StAR related lipid transfer domain containing 5)
- TAF1A (TATA-box binding protein associated factor, RNA polymerase I subunit A)
- TAOK1 (TAO kinase 1)
- TESK2 (testis associated actin remodelling kinase 2)
- TIMM50 (translocase of inner mitochondrial membrane 50)
- TMEM184C (transmembrane protein 184C)
- TMEM45A (transmembrane protein 45A)
- TOP6BL (TOP6B like initiator of meiotic double strand breaks)
- TRAIP (TRAF interacting protein)
- TRAPPC13 (trafficking protein particle complex subunit 13)
- TRIM25 (tripartite motif containing 25)
- TUT1 (terminal uridylyl transferase 1, U6 snRNA-specific)
- ZKSCAN3 (zinc finger with KRAB and SCAN domains 3)
- ZNF254 (zinc finger protein 254)
- ZNF611 (zinc finger protein 611)
- ZNF696 (zinc finger protein 696)
- ZNF767P (zinc finger family member 767, pseudogene)
- ZNF787 (zinc finger protein 787)
- ZNHIT2 (zinc finger HIT-type containing 2)
